Organism: Homo sapiens
Source: Enrichr library L1000 Kinase and GPCR Perturbations
Set type: genes differentially expressed after knockdown, knockout, mutation or overexpression of the named gene
Resource: https://clue.io/

Up-regulated or higher (300):
LILRB5 HAND2 CEBPA SGSH SLC66A3 KCNJ10 MKRN7P RLBP1 HSD3B1 IDUA TCN2 ACOT11 PSG11 ITPKC APOBEC3F PLEKHH3 BCL3 RRH MAPK11 CSTA TBX10 GOLGB1 AIRE RAD50 GRIK3
PDK3 GNAT1 KCNC2 PRPF31 BBS9 FOXO4 DNM2 RRP8 PIDD1 SMPD1 KRT8P12 ZNF227 SELL EXTL1 CEP250 AGFG2 HS3ST3B1 ESRRA MAU2 LOC730227 HOOK2 DALRD3 LAMA3 RABIF SCARB1
EPM2A MRPS12 CINP DTNA SPATA6L GUCY1A2 APBA1 CPT2 CCDC33 PBXIP1 NEUROG3 GADD45GIP1 TRAFD1 SEC22A CEBPZ HRH1 TBX19 TBC1D22A LRRC23 INSL6 CDK5RAP3 C1orf50 MTNR1B UTF1 TBCD
ZNF154 SLC38A7 MARK2 EXOC7 IKZF4 ZNF224 PRKAB2 GM2A STAM2 CFAP74 MAP3K9 KIZ RXRG SH3BGR SGSM3 C1orf116 ZNF79 SIGLEC8 PLXNB2 OSBPL7 HEATR6 SP3P KLHL12 HYAL4 OR7A10
TCP11L1 RNASEL MOS B9D2 TPT1P8 SLC4A5 TRPV5 CSHL1 CRYGC TMEM8B GOSR2 SPTBN4 ZSWIM1 SHH PCSK5 ATXN7L1 COL4A3 GPR45 MED18 MMP1 ENOX2 IL2RA IFNA21 PARD6B SMARCAL1
MLXIP ETFDH PTAFR ADORA3 RUBCN LIMK2 TTI2 TAOK2 ACOX1 FAM106A GUF1 THOC2 PIWIL2 HERC3 RELB AVP MIR600HG IFT56 FGF22 ATG4A PCDHGA1 MC1R TAOK3 NCOR2 ZBTB22
CHRNB3 TRIM15 OR7A17 ARSD MPIG6B MAPK4 LCT DOCK6 SFT2D2 ZNF3 NFS1 TNK2 CRYBA4 ARB2A ARHGEF12 KDM5C FAM204A PLA2G5 KRT36 DRC11 ZNF205-AS1 SZT2 GUCA1B IL19 KMT2D
TMEM120B VPS16 ROBO4 VPS45 SPTBN5 JPH2 PCDHA5 TIGAR KIF5C CEACAM21 RMDN1 B3GALT5 MMP26 OPA3 ABCA11P SUSD6 IL12RB1 DENND6B FBXO40 ASIC2 PPP4R2 DNASE1L2 GFRA2 CFAP410 SH2D3A
NDUFB7 GDPD2 ATXN3 ANKMY1 TRPC2 TNFRSF4 SLC35F5 CRX NPHP4 NEURL1 NEU2 GJA9 CYP19A1 BRS3 C13ORF41 ZIC4 APIP ZNF35 ULK4 MR1 ENOSF1 SNTB2 HS3ST1 VSX1 GPER1
MAP3K6 BMP3 COL19A1 MYH6 NDUFAF5 POMC FSHB RASAL2 SCRT1 ANKZF1 LIG3 MYOZ3 NR5A1 DGKE SETDB1 HOXB8 DOCK5 GH2 MYH13 HDLBP DLGAP4 RAD51B FCGR1A KIAA0087 B9D1
FOXC2 WSCD2 DCTN5 HRC SCIN F2RL2 CHRNE PPP1R3A PI4KB WNT1 HGC6.3 MYO7A CDK20 DRD3 HOXD9 HEMK2 DLX6 ZNF335 ZNF576 KCNMB3 PFKFB2 EXTL3 HLA-DRB4 PLCH2 CCL1
VPS53 HNF4A ALPI C22orf46P ZNF337 CFAP46 LOC79999 NT5M CMKLR1 TAS2R13 TRPC7 POFUT2 ZKSCAN5 IRGQ EPCIP PRDM16 PRUNE1 STRADA NKX2-5 GPR31 FAM186A NME6 MAP1A LOC100130331 KIAA0040

Down-regulated or lower (300):
AARS1, ABCB11, ABT1, ACADS, ACKR5, ADAMTS20, ADSS2, AFF2, AGTPBP1, AKAP6, AKAP8, APOC4, ARAP2, ARK2N, ARR3, ASMT, ATP2C1, AUNIP, BAZ1B, BCOR, BCORL1, BRAF, BRCA2, BUB1, C10orf95,
C14orf93, C22orf31, CABP5, CACNA1I, CASP8AP2, CC2D2B, CCDC144A, CCL16, CCN1, CCN2, CCNK, CCNT2, CCSER2, CD96, CDC14A, CDH7, CDK13, CDK5R2, CEACAM3, CEACAM4, CEBPE, CEMP1, CEP135, CEP97, CHAF1A,
CHRD, CIITA, CLASP2, CLDN14, CNGB3, COL4A1, COX4I1, CRABP2, CREBBP, CRIP1, CTRC, CYLC1, CYP2W1, CYP4A11, CYP4A22, CYRIB, DCLK2, DDX28, DLGAP1, DLGAP2, DLK2, DOK2, DYRK1A, EDAR, EIF4G2,
EMSY, EP400, ERCC4, ERP44, EXOSC2, F2RL3, FBXO38, FGF6, FLJ13224, FLT3LG, FMR1, FN1, FOXJ2, FOXM1, FOXN2, FRS3, FUBP1, FZR1, GAD2, GCGR, GDNF, GINS3, GJA8, GJB1, GLP1R,
GNAS, GPATCH4, GPSM3, GRIP2, GRK2, GRM7, GTF2A1, GTF2F1, GTPBP1, H3C1, H4C1, HECW1, HIC1, HIVEP3, HNF1A, HNRNPDL, HNRNPU, HOXA6, HSPA1L, HTR5A, IFNA6, IGHG1, IL18RAP, IL3, IL4,
KAT6A, KCNA4, KCNK7, KDM4D, KIFC1, KIR2DL1, KIR3DL1, KLF12, KLHL35, KMT2A, KREMEN2, KRT35, KSR1, KXD1, LATS1, LEMD3, LGALS13, LGI2, LIMK1, LINC03124, LLGL1, LOC145678, LOC646934, LRAT, LRRC75B,
LTBP4, MADCAM1, MAGOH, MAL, MATR3, MBL1P, MDC1, MMP17, MMP25, MORC3, MRM1, MRTFA, MTMR8, MXD3, NACA, NDST2, NDUFA9, NECTIN1, NEMP1, NGDN, NKX6-1, NOCT, NOS1, NPAS1, NPRL3,
NRXN3, NUP160, NUP54, ONECUT1, OR52A1, OR7C1, ORC6, PATZ1, PBX2, PCDHB17P, PCYT1B, PDAP1, PDX1, PEAK1, PEX16, PHC3, PHF2, PICALM, PKD2L1, PKMYT1, PLK4, PMS2P4, PNLIP, PNPLA2, POLR2A,
POLR3D, POLR3F, POM121, PPARD, PPIA, PPRC1, PRKN, PRORP, PRPF40A, PRR13, PRRC2C, PRY, PSMC3IP, PSMD5, PTCH1, PYGO1, RAB3IL1, RAB40C, RABL6, RAD51, RAD51AP1, RCAN3, RECQL4, RECQL5, REG1CP,
RGR, RNASEH2B, RPL10, RPL17, RPL18, RPL30, RPL37, RPL5, RPL7A, RPS18, RPS20, RPS24, RUNX2, S100A5, S1PR4, SENP3, SERPINA10, SERPINA3, SETD2, SFRP5, SGF29, SINHCAF, SLC27A2, SLC30A3, SLC35A1,
SLC5A7, SLC66A1, SLITRK2, SMCHD1, SORBS3, SORCS3, SPATA31C2, SPHK2, SQSTM1, STK38, SULT1E1, SUMO2, SUPV3L1, SUZ12, SYDE1, SYN3, TACR2, TAF2, TAF4, TAGLN, TBL1Y, TBX6, TFAP4, THRA, TIMELESS,
TIMP1, TNR, TOP3A, TRAPPC9, TROAP, TTTY14, TUB, UBE3A, UNC45A, USP14, UTY, VAC14, VIM, WAPL, WNT10B, YY2, ZBTB39, ZCCHC4, ZFY, ZMYND11, ZNF197, ZNF221, ZNF286A, ZSCAN12, ZSCAN2

Set: CSNK2A2 knockdown 96h HA1E
